Organism: Homo sapiens
Source: Enrichr library LINCS L1000 Chem Pert Consensus Sigs
Set type: genes differentially expressed after treatment with a drug or compound
Resource: https://maayanlab.cloud/sigcom-lincs/#/Download

Up-regulated or higher (247):
PLLP DNAJA3 RECK PTGIS TENT5A MS4A4A TCN1 DPP4 SETD5 DYRK3 CREB1 EGR3 GZMA MFAP5 RBPJ SEC13 GPM6B TOR1A CLGN GZMB MB PLAC8 CHEK2 PPIC SHB
RC3H2 CDKN2A SPON1 PRKCH ITGAM G0S2 MAP4K4 PTGER4 PRL PDLIM5 CLDN10 GNA11 OXA1L SPRY1 CHI3L1 PLA2G2A COL4A2 MUC5B KRAS INHBB PTGES BMI1 IL13RA2 CEBPB APOD
KRT17 PIN1 HSD17B2 AHR SHANK2 WFS1 DHTKD1 SLC26A2 CCN2 SLC38A2 SHMT2 ANXA3 KLF4 KRT7 DCN HSD17B6 LITAF PDZD2 RNASE6 CEACAM8 ACKR3 MAPK13 ACO2 FBN1 KIF20A
SCGB1D2 C6 CEMIP SCGB2A1 VCAM1 COCH PTGDS DKK1 LEPR TPPP3 PIP AOX1 CCNA1 TGM2 F13A1 P2RY14 TNFSF4 NNMT SLC25A6 HBEGF GNPTAB CD55 CDC42EP3 KIF5B ZBTB35
LXN MAGEH1 S100A6 KAZN PPP2R3C PRG2 NPAS2 FOXN3 TACSTD2 LAMA3 PDLIM3 MARCO CHST15 PRG4 CHPT1 EEF1D EFNB2 CDH6 CX3CR1 PCK2 CAVIN3 RNF167 PDGFRA ADGRE5 ASRGL1
TSKU CD200 C1QA OGT EIF5A MUC16 RARRES1 MSLN ALCAM PTGER2 BHLHE40 ORC1 TMEM176B ADGRG6 FCGBP GZMH FAP SLC38A1 LUM BAMBI CALB1 LMO4 CSGALNACT1 SGK1 NKG7
PAEP TIAM1 ANO1 ZBTB38 RAD23A WNT5A ALAS1 SRGN CXCL12 USP13 STOM SLITRK5 DPYSL2 ELF5 LCP2 PRUNE2 CD14 TARP TSPAN13 CHST11 CA2 TMEM158 APMAP CD40 C1QB
ALDH1A3 STUB1 HPGD IGF1 VSIG4 SIK1 KLK11 EGR2 KHDRBS3 SDC2 PNKP PLCL2 EPN2 NT5E MLPH BCHE KDELR3 DHRS2 EIF1B RPS4Y1 NBL1 PLK2 CCDC47 DNASE1L3 KLF5
FZD6 PPIE NRP1 SLC4A4 CST7 SLC2A10 SLC14A1 C2CD5 INHBA TES ADCY9 ATP10A DENND1B CD69 NRTN NCAPD2 KRT23 PSD3 SCYL3 PAPSS2 GJA1 KRT14 RGS1 PCNA DEPTOR
ARHGAP29 CLIC5 PRMT1 ALOX5AP INPP4B RNASET2 TSPYL5 RAB21 SYNE1 METRN MYCL FOS PLAAT3 FASTKD5 MED13 FAIM CAPRIN2 ISLR TMEM100 ENPP2 CEACAM1 LAP3

Down-regulated or lower (247):
GALNT7, NDUFS6, TCEAL9, NUSAP1, HSPB1, JUP, RALA, PPBP, TMEM140, CXCL2, CRABP1, FBXO34, SNAP25, ATP6V1D, ENOPH1, ZSCAN18, MDK, CD9, REG1A, FSTL1, UCHL1, MSX1, SYBU, HSBP1, PCLAF,
UCP2, EPCAM, MS4A1, SLCO4A1, CNOT4, SNX7, NBEAL2, SKP2, TGFBR3, PF4, ZFP36L1, LEF1, CRKL, HLA-F, JPT2, MAB21L2, LTBP1, SLURP1, CDKN2C, AGR2, PDLIM1, CDCA4, TM7SF2, HLA-B, TNFAIP8,
NELFCD, SCD, SSBP2, MTCL1, IL13RA1, MMP1, EEF1A2, IL7R, SGCB, CD320, SLC2A4RG, CARTPT, RBM47, HIP1R, ZNF586, HOXC6, FRZB, DLG5, NFE2, ITGAV, ID1, R3HDM4, GGH, ACD, CFB,
WLS, ERBB2, FBN2, CDKN1B, CD3D, CLIP2, UBE2E3, THBS4, BTG2, GAL, PFKL, AMIGO2, NR0B1, TOX3, FKBP9, SH3GLB1, SRC, PKM, CDKN1C, KRT18, MYLK, TUBB2A, SLIRP, SMARCA1, CCDC90B,
DCLK1, ECD, TMEM135, DDR1, CDH2, SLC75A1, AUTS2, SORD, ARG2, BPIFA1, GDF15, VAV3, EMP1, IFIT1, CITED1, TXNDC9, CTSC, FGFR3, LRP4, ASCL1, GBP2, SERPINB4, NRN1, PSMB8, ANXA4,
SALL1, IKBKE, NYNRIN, WDTC1, MMP3, ID3, HOXB6, ZYX, CXCL13, SERPING1, FGFR1, MYO6, ADA, CLU, KLHL21, CD19, JPT1, DLK1, ISYNA1, ACOX2, SPINK5, COBLL1, COL2A1, PRAME, ST3GAL5,
ADCY1, RCBTB2, EDN1, KLHDC10, PI3, FGFBP1, PEG10, SCG3, CKB, MYOC, BIRC3, RHOBTB1, SLC2A6, ELN, ATP6V1H, JCHAIN, FAM117A, STX4, GABRE, BEX1, CEACAM5, BEX3, ID2, CRABP2, GM2A,
TFF3, HIP1, CXCL14, RGS5, POU2AF1, CCDC69, CD36, HMGCS1, DEFB4A, SPRR3, PRKCQ, JAM3, CDC20, HLA-DRA, FOXF1, IDE, TFPI2, EMP3, PGGHG, SELENOP, NMU, CCR7, SCG2, MT1X, CARMIL1,
TSC22D1, ATP1A2, KTN1, CHRNA3, CBFB, IGFBP5, HMGB2, MCUR1, BPHL, ADK, HAT1, MXRA5, INA, CCNE2, SPRED2, PPDPF, HIC2, SYNM, ARID5B, PRSS8, TMEM126B, FNBP1L, ARHGEF40, EIF1AY, FHOD1,
MBNL2, SERPINB3, PDGFD, TPD52, GDPD5, SPRR2B, PDZK1IP1, HSPA6, SLC25A13, QSOX1, EPB41L3, HPSE, GATA3, ACAT2, CHGB, LIPG, ITGA8, GMPR, MT1H, FDXR, SELENBP1, FGFR4

Gene set: Testosterone-Enanthate
